Gene set: CAMKK2
Organism: Homo sapiens
Source: Harmonizome dataset LINCS L1000 CMAP CRISPR Knockout Consensus Signatures
Set type: gene perturbation
Association: gene-gene associations by differential expression of gene A following perturbation of gene B
Measurement: gene expression by L1000 assay
calcium/calmodulin-dependent protein kinase kinase 2, beta. The product of this gene belongs to the Serine/Threonine protein kinase family, and to the Ca(2+)/calmodulin-dependent protein kinase subfamily. The major isoform of this gene plays a role in the calcium/calmodulin-dependent (CaM) kinase cascade by phosphorylating the downstream kinases CaMK1 and CaMK4. Protein products of this gene also phosphorylate AMP-activated protein kinase (AMPK). This gene has its strongest expression in the brain and influences signalling cascades involved with learning and memory, neuronal differentiation and migration, neurite outgrowth, and synapse formation. Alternative splicing results in multiple transcript variants encoding distinct isoforms. The identified isoforms differ in their ability to undergo autophosphorylation and to phosphorylate downstream kinases. [provided by RefSeq, Jul 2012] (NCBI Entrez Gene Database, 10645)
Link: https://ncbi.nlm.nih.gov/gene/10645

Increased expression (250):
SPRED2, CA2, LAMP3, HBB, NTRK2, ARID4A, EIF5, EIF5A, CYP4B1, WDR7, LMO2, AQP1, EIF2S3, LCP1, AUTS2, MT1E, FABP4, RAPGEF5, CXCL12, LDB2, ALDH5A1, CD93, PDE4B, CRABP1, FABP5,
SSBP2, MAB21L2, CLC, ACTA2, TSPAN3, SORL1, PLK1, RBBP4, RCAN1, RPS6KA2, FABP7, A2M, RGCC, DOK5, OXA1L, HEY1, SCGB2A1, SEMA5A, OAS2, GAP43, BEX1, LAPTM5, DNAJA3, GPM6B, PADI2,
ID4, ANXA1, EDN3, CANX, PTPRZ1, HSPD1, PDZD2, CPE, NPIPB3, TADA2A, FCGBP, CRABP2, TMT1A, FEZ1, ERAP1, ID3, ALCAM, MFAP3L, IFI27, CDH5, EGR2, CX3CL1, ADIRF, CSTA, SPRR3,
MT1X, RGS4, MEOX2, IMPDH2, PRDX2, ID1, ADD3, ADAM12, AQP3, CDC20, RASSF2, MATN2, CHEK1, VEGFD, MT1HL1, OXTR, SLC6A14, CD53, ABLIM1, GALNT6, SYT1, LRRN3, MSLN, SLC22A4, PLPP3,
GATM, NES, PLPBP, IFI6, PRKDC, XPO7, ANOS1, LSM5, MT1H, VWF, SPRY4, HSD17B2, NOLC1, AZIN1, SYBU, SELL, CASP2, OPHN1, ACKR3, PLLP, BCAT1, STT3A, BHLHE41, SET, AK5,
SPTBN1, ZNF652, FTO, AKAP12, PODXL, ARHGEF6, TAF9B, ZFP36L2, OGN, SPINK1, GRB7, TUBB2A, MT1F, CHI3L1, ASCL1, TXNL1, CD200, CXCR4, COG7, PTPRE, ZW10, GABRP, UQCRC2, LGALS13, PDGFD,
TXNL4A, CNTN1, ATP5PD, PTHLH, PTPRN2, CXCL14, TRIP13, STOM, PMP2, ANO1, C8orf33, PNMA2, NEFH, SLC25A5, GTF2I, TOMM20, MTHFD1, RNASET2, ABCG2, FAR2, CADPS2, GLT8D2, MUC5AC, ESRP1, RPRD1A,
GMFG, PHLDA1, ZNF318, SSPN, SERTAD2, ADH1C, PLPPR4, CYBA, EXOC5, TAL1, DPYD, CHMP1B, SEC14L1, NID1, EGFL6, ITGA6, HNRNPL, STMN2, DCTN4, EPRS1, AGPS, KCNJ16, MT1G, IL17RB, PABPC4,
EIF3F, CDH2, AZU1, DKK3, RAD54B, KLF3, SLC35G2, XYLT1, SLC4A4, HEATR1, ADGRL4, MT1M, IFIT1, DDB2, SLC9A6, PELI1, MX1, PNMA8A, TSPAN7, PER2, OLFML3, TPBG, MYO1B, FBP1, CDC42SE1,
BLTP2, TEK, TRIM14, KCNJ2, TOX, ATP5F1A, PPP2R2B, HYAL1, MAOB, WDR43, NDC1, MUC16, UNC13B, NFASC, PRTN3, LGALS3BP, PSAT1, SLC16A2, MX2, TMEM100, F3, HMGCS2, TRIM22, SCG5, EML4

Decreased expression (249):
RPS4Y1, PCP4, DEGS1, GNA11, PLOD2, COL6A2, VCAM1, IPO13, ANKRD10, CXCL9, H1-2, NVL, LOXL1, MAP7, TPSAB1, PDHX, CA12, CCL19, HSPB1, SPON2, PGGHG, TMEM158, AMIGO2, CXCL13, LGALS2,
AGR2, CNPY3, CTBP2, PLAAT3, RHOB, CENPU, QPCT, MYO6, REG1A, AMDHD2, COCH, TGFBI, CD46, P4HTM, CAMKK2, ALDH3A2, CCND1, ACADVL, CD9, ADAMDEC1, KLK2, IGFBP1, ACP3, MMP1, PHLDA2,
GPX3, SMPDL3A, HSPA1A, MIOS, NAXD, COL1A1, KIF5B, PIEZO1, PLXNB2, RIT1, GZMK, TFAM, PHYH, DPM3, GZMA, ADAM9, CDC34, HS2ST1, MMP11, TWF1, ACSL1, LTF, HERPUD1, SLC19A2, GEM,
RAPSN, TM7SF2, SCARB1, LSS, LTBP2, LDOC1, EPS8, EML3, GRB14, APMAP, NSMF, HMGCS1, KLK3, PMP22, PERP, SNRNP70, CD8A, CHKB, INPP5A, COL1A2, TGFB1I1, PDZRN3, NXN, YBX3, GPR88,
MS4A6A, H2BC12, TBC1D9, DES, SLC3A1, GALE, ARPP19, TAX1BP3, PLXNC1, ZNF91, MMP7, TUFT1, INPP4B, RBPMS, AKAP8L, FAAH, ZBTB18, GLS, SLCO4A1, CDK8, CXCL11, GNG12, DCT, PXN, SPOCK1,
SLC6A8, ENO2, PRAME, BPHL, AP5Z1, SUN1, STK26, ARL6IP5, PLA2G7, SKIC2, PXDC1, TGFB1, PILRB, SFN, DHRS2, ALDH2, PLA1A, GRSF1, TOX3, FXYD2, ZSWIM8, G6PD, TRAPPC3, MCOLN1, MICU2,
TGM3, LEF1, NOTCH2, ATP11B, SREBF1, BRD4, DNAJB2, CYP1B1, MITF, RNF167, PTP4A3, COMMD3, SPAG1, RNF43, TIMM13, DSP, ZNF12, BMI1, RIN2, USP3, SPATA20, CLGN, INHBA, RANGAP1, MICAL2,
COMP, CTSH, GADD45G, ATP6V1D, CRYL1, PDLIM3, GGA1, UBE2D1, FADS1, IDO1, PMEPA1, HDAC9, MINK1, RAMP1, NBL1, CFTR, MED13, CKM, TNFRSF14, FUCA1, P4HA1, MICA, CTSA, SC5D, AKR7A3,
RBCK1, HMGN4, MAN2A1, TFF1, TARS1, AKR1B1, SLC25A4, FARP1, BAG2, MRPL12, LTN1, CD2, CAMK2N1, SRC, ACTN1, TYMP, GUCY1A1, KCNN2, DMPK, MAPK8IP3, HPN, ABCF1, TRPM4, ZNF266, MED15,
CST7, ANGPTL4, H2AC25, OFD1, MPC2, GNG10, INPPL1, POLR1D, SHROOM2, S100A7, CCNG2, LSR, ATP6V0E1, CST1, WTAP, LGR4, HLA-DMB, TIA1, SAR1B, MBOAT7, SNAP29, DAPK3, YME1L1, APOBEC3B
